Organism: Homo sapiens
Source: Enrichr library LINCS L1000 Chem Pert Consensus Sigs
Set type: genes differentially expressed after treatment with a drug or compound
Resource: https://maayanlab.cloud/sigcom-lincs/#/Download

Up-regulated or higher (238):
VEGFA SLC2A1 DDIT3 GOLPH3L RIN3 GAS7 LCN2 MAN2A1 CHAC1 PLAT KIF1A EIF2S2 ADAMTS1 IGFBP1 PLP1 HMGCR SARAF MGLL HMGCS1 DNAJC12 VAT1 SETD5 FDFT1 RNF187 ASNS
L1TD1 NUCB2 IFI27 SCML1 UPP1 EIF4EBP1 DNMT3B ANO10 TPP1 BHLHE40 DDX42 LGALS3 NANOG CST1 PCK2 CLGN MAP2K5 IFITM1 STC2 SRD5A1 TGFBR3 PRUNE2 MLPH AQP9 ST3GAL6
SLC7A1 GM2A XBP1 TPBG ABHD6 HSD17B7 AK4 BEX1 SLC7A5 HMOX1 MBP ETNPPL ITGB2 PHLDA1 IDI1 SRC DAPK1 HMBOX1 ALDOC SQLE CEBPB HERPUD1 UGT2B28 GPR137B SLC2A10
LYST HAL MXI1 PXDN G0S2 PIP4K2A SC5D PANK3 PEG3 ARMCX3 NMNAT2 DHRS2 OLFML3 EVI2A ZNF91 APOC1 DHCR7 SCG5 PDZK1 ANK2 CX3CR1 GAB2 KCNE4 GPER1 SFXN3
NPC1 DEFB1 VCAM1 CYP51A1 LDLR CRISPLD2 SH2B3 SLC3A2 CTH S100P GOT1 EBP INSIG1 SLC38A1 GRB10 LPIN1 WIPI1 FCGBP ANXA6 FDPS IFRD1 PNPLA3 CDH2 RUNX3 TMEM97
THBS2 NOTCH2NLA HSPA6 DUSP3 MTHFD2 SPINK1 ATF4 XPO7 ARHGEF2 SPARC COL6A1 SEC63 RGS1 COL6A2 DDIT4 WBP2 ARG1 PJA2 FADS1 MAGED2 RABGGTB COL9A3 IGFBP4 DOK5 TUBB2B
SST PIP SLC1A4 SOX9 SLC43A3 NES FNBP1 FAR2 ELOVL6 IGF1R SEC24D ENO2 HSPA13 C7 TSPAN8 SEMA4C PSAT1 LSS NMI CRABP2 COL14A1 SPRY2 JARID2 SLC7A11 CHD9
DNAJB9 QPRT ACACA SQSTM1 TYRP1 ALDH3B2 ARMCX6 LMO4 WT1 BANP TARBP1 TSC22D3 PHGDH GALNT6 TRIB3 MSMO1 CEACAM6 GPX2 SEL1L STK10 DNAJA3 GTF2IRD1 NSDHL FUT8 GOLGA8H
ACAT2 CYB561 EPHB2 FABP7 XPOT MATN2 INHBE ENPP1 TOMM20 PDZK1IP1 CXCL14 CBS PNMA2 ZCCHC24 ASS1 RET DLK1 DUSP5 CHN2 COL16A1 R3HDM2 FADS2 ATF3 PIPOX DHCR24
NUPR1 SNX7 NPIPA1 TNFRSF10B TMT1A ITM2A KLF6 PLIN2 ADGRG2 AACS GTPBP2 GAL SCD

Down-regulated or lower (246):
STAP1, CAVIN1, ZBTB16, CASP2, CD151, BTG2, MSMB, POLE3, ID3, LBH, POSTN, GIMAP4, DLX5, S100A8, NT5E, TCF7L1, PALLD, TRIM28, MRPL12, TOMM22, PAX5, FIS1, SFN, RGCC, NRCAM,
FOXO1, TMEM131L, ALDH3A2, PSMA4, CDK2AP1, RASGRP1, KRT6A, EML1, HLA-DQA1, BCR, PRPF4, BAG1, CRLF1, MYO1B, ISG20L2, IGFBP2, MRPS2, CCN2, PSMD5, MAOA, CD9, PDP1, NPR3, TUBB4B, FBXL12,
RTN1, KRT6B, NEDD9, ACTA2, TIGAR, RANBP1, GTF2A2, IFRD2, TGM2, GIMAP6, ILF2, RIC8A, MRPS12, PKIA, CIAO3, HMGB1, SPOCK1, MFNG, CUL1, BACH2, IPO13, CTSZ, CD59, DNAJA2, EFEMP1,
HEBP1, FBXO3, CCN1, EGFL7, TCL1A, RRN3, COG7, RUVBL2, CES1, ATP5MF, TCIM, EIF4G1, PLSCR3, OSR2, ASPN, AFG2B, ZNF124, S100A9, SAC3D1, CRIM1, HLA-DRB1, KRT5, MFAP5, KRT7, E2F2,
ABCF1, CD38, FASTKD5, CAV2, CCDC86, HSPB7, APBB2, NUTF2, DLC1, MYCBP, AKR1B1, ABHD17B, ADAM9, YBX3, SLBP, DLX2, FUCA1, SRSF10, LAMB2, MAF, MTA2, BIK, TCF4, IDH3A, ZNF551,
CSRP2, CPM, GLUL, POLR2L, JUP, HACD2, IGLL1, HEBP2, APLP2, SCGB1A1, TMSB15A, GJA1, KRT13, UBE2M, SELENOW, PIK3CA, PSMC3, TAGLN, GNLY, PERP, KLK2, GRIA2, MED24, PPL, EFNB2,
ANXA1, PMPCA, DLST, EDN1, CLP1, TACSTD2, MRPS28, TXNIP, FHL1, CXCL11, CDC25A, RAB25, KIAA0040, PRKAR2B, MAP7, SMC2, UBE2S, CCND3, CCT3, ZDHHC13, PMM2, PTP4A1, P2RX5, NXN, JAG1,
SDC2, MALL, TAX1BP3, IKBKE, CCL8, IFT57, OSBPL10, TNFRSF12A, TUBB2A, EIF2S3, CD19, GTF3C4, NOP56, HOXC6, ATP1B3, TOPORS, MERTK, WNT4, POLR2J2, ANP32A, DNM1L, DUSP14, ID1, SLC25A4, F2RL1,
BOP1, PPID, ARPC1A, EFNA1, ADM, KANK1, LEF1, FAM3C, REXO2, EMX2, SLC31A2, PRAME, MIOS, ZNF586, SIK1, EMP1, ODC1, TMPRSS2, POP7, HSPG2, EIF5A, ADGRF5, MED17, GADD45G, EXT2,
POLR2J, ALDH1A1, VTCN1, CD320, SPRR1B, TKTL1, KRT15, HNRNPL, ENC1, EPS8L2, RPS4Y1, CLDN4, SORBS2, SFTPD, STOM, MTCL1, ZNF468, LPAR6, SAT1, PLA2G7, HBB

Set: Niguldipine
